# CPC007 A375 24H-stock4s-72743-10.0

Organism: Homo sapiens
Source: Enrichr library LINCS L1000 Chem Pert
Set type: genes differentially expressed after treatment with a drug or compound
Resource: https://clue.io/

Up-regulated or higher (74):
ZNF93, MAPKBP1, CCND2, HNF4G, CCR1, LHFPL6, ITCH, REX1BD, JPT2, ZNHIT1, CDHR1, ZRSR2, ZZZ3, ZNRF4, AAK1, COL2A1, CEP104, HOMER2, ITGB5, ZSCAN16, RGS9, IFNW1, ZZEF1, CACNG4, UTP14A,
ZSCAN12, SIGLEC8, DR1, CYTH1, ATP5PO, CAPN10, ABI2, COPZ2, ALPG, ZNF148, IGFBP1, CACNG5, ZNF839, GUF1, TMPRSS3, CLN3, LUM, CASKIN2, APOE, CYP2E1, DDB2, DTX2, DBH, POLR1HASP, ZPBP,
ZYX, NRIP3, MIIP, FRZB, KDM3A, AMDHD2, BCL7A, ELF5, TBC1D1, ATP5PF, DGCR11, ZNF84, ZP2, ZNF10, GYPA, AFF1, ADCK2, HAVCR1, SPICE1, TMF1, ITGB1BP1, C2CD5, CALY, NR0B1

Down-regulated or lower (26):
- ADGRE5 (adhesion G protein-coupled receptor E5)
- AMZ2 (archaelysin family metallopeptidase 2)
- AP1M2 (adaptor related protein complex 1 subunit mu 2)
- APBA1 (amyloid beta precursor protein binding family A member 1)
- ASGR2 (asialoglycoprotein receptor 2)
- ATXN7L1 (ataxin 7 like 1)
- C19orf53 (chromosome 19 open reading frame 53)
- CAPZB (capping actin protein of muscle Z-line subunit beta)
- CD84 (CD84 molecule)
- CDC40 (cell division cycle 40)
- CNOT6 (CCR4-NOT transcription complex subunit 6)
- COL10A1 (collagen type X alpha 1 chain)
- COLGALT2 (collagen beta(1-O)galactosyltransferase 2)
- CRIPT (CXXC repeat containing interactor of PDZ3 domain)
- DLEC1 (DLEC1 cilia and flagella associated protein)
- EAF2 (ELL associated factor 2)
- ECPAS (Ecm29 proteasome adaptor and scaffold)
- EIF5B (eukaryotic translation initiation factor 5B)
- FKBP14 (FKBP prolyl isomerase 14)
- GJB5 (gap junction protein beta 5)
- GRN (granulin precursor)
- HS3ST1 (heparan sulfate-glucosamine 3-sulfotransferase 1)
- KLHL21 (kelch like family member 21)
- LAMA3 (laminin subunit alpha 3)
- RUVBL1 (RuvB like AAA ATPase 1)
- SESN1 (sestrin 1)
